Silenced gene: CYTL1
Species: Homo sapiens
Database: CM4AI KOLF21J CRISPRi Gene Perturbation Atlas, Harmonizome

Up-regulated genes (230):
RIPOR1, SNX32, GMEB1, C2CD4B, ULBP3, SLC4A1, CDHR4, PEAR1, TMEM147, DNAJC14, SMPD2, FETUB, IER5L, PRAP1, TEX12, TNFSF9, SLC15A1, LBX2, SLC11A1, IFNE, PLOD2, PSTPIP1, GNLY, ZEB2, TBXA2R,
HAS1, TRAFD1, PLA1A, RSAD2, MPZL2, NOX1, FABP12, PRR15L, RNF144B, SYNE3, EME2, SIM2, KLHL29, U2AF1L4, CSNK2A3, DDX18, NSG2, BHLHE40, DRC1, ANXA13, AKR7L, S100B, NPEPPS, CKS2, KCNA4,
CYP2C18, CRHR1, NMUR1, VBP1, ARHGAP20, PHF21B, DDX31, LCT, TRPM1, CD300A, ZSCAN22, C10orf67, ABCC6, DDN, ITGAM, PABPC1L2B, PGM5, CA5A, LOC124904542, PAFAH1B3, CCR10, CFAP47, SLC12A3, PRH2, SLC9C2,
FAM81B, TUBA3D, GPR68, OR7D2, PENK, MBLAC1, LDHC, MBIP, KIF6, ASGR2, FNDC8, SCRT2, DSG3, JSRP1, TRIB3, ASCL3, VCX3B, RNF222, TMEFF1, DUOX2, KCNE2, CNGB3, PRDM16, OR52P1, RPL28,
OR56A4, ASB4, CASP4, PADI2, CITED1, DUSP3, TEX101, ZP4, OR14A2, SYCP3, CIMAP3, LOC114841035, CBLIF, BPIFC, CLEC4G, OR2L2, SDR9C7, RASL10A, ZNF683, LY6S, IQGAP1, GRM6, PTH2, INHBC, ATOH8,
ZNF853, RASGRF1, MRPL53, RSPO1, ITIH4, NKX6-3, BGN, AKAP3, OTOP2, TLR8, ST8SIA4, PPP1R9B, CHST5, CLDN9, BMP8A, SLC13A2, THSD1, THOC2, OTOR, MRPS9, TMEM213, ARHGDIG, PLA2G2C, VWA5A, PLA2G2A,
IRF7, EBI3, IL16, NOXA1, H2BK1, BSND, SNCA, OR5A1, APOL4, FCHSD1, HYCC2, ATP5ME, POLR1H, SCN7A, NME5, C10orf120, ZNF510, PIRT, SLC46A2, GAS1, CCDC152, DDTL, PNMA8C, TRERF1, TBC1D2,
KCNK7, TSHZ1, GRPR, DNAH12, B3GALT2, SCT, PACRG, ADCK5, PCDH12, BTNL3, SEL1L2, NDRG1, MTNR1B, OVOL1, PNLIPRP2, HK3, PDCD10, THAP2, DMRTC1B, SLC30A2, SPSB3, UBA7, KCNJ8, PRDM13, LRIT3,
CLCNKB, FMR1NB, GAD2, MAMDC4, KCNQ2, FCN3, IFNL4, MAGED4B, SHOX, ITGA8, TREX2, FRG2C, SLC22A13, AP1G1, PRELP, FAM240C, ADGRG2, NUPR1, MINDY4B, SLC22A11, PITX1, MIP, TBX1, FICD, CPLX1,
PHF24, NCR3LG1, RWDD2B, SLC2A14, SOHLH1
